CPC003 PC3 24H-cccp-10.0
Homo sapiens, Enrichr library LINCS L1000 Chem Pert

Set type: genes differentially expressed after treatment with a drug or compound
Resource: https://clue.io/

Up-regulated or higher (45):
- ADAM11 (ADAM metallopeptidase domain 11)
- ADCY2 (adenylate cyclase 2)
- ALDH1L1 (aldehyde dehydrogenase 1 family member L1)
- ALDH3A2 (aldehyde dehydrogenase 3 family member A2)
- APMAP (adipocyte plasma membrane associated protein)
- ARID1A (AT-rich interaction domain 1A)
- ASRGL1 (asparaginase and isoaspartyl peptidase 1)
- ATF1 (activating transcription factor 1)
- ATP2B1 (ATPase plasma membrane Ca2+ transporting 1)
- CCL25 (C-C motif chemokine ligand 25)
- CDC14A (cell division cycle 14A)
- CEP72 (centrosomal protein 72)
- CMAS (cytidine monophosphate N-acetylneuraminic acid synthetase)
- CRY2 (cryptochrome circadian regulator 2)
- CYP2R1 (cytochrome P450 family 2 subfamily R member 1)
- DNMT3L (DNA methyltransferase 3 like)
- DPT (dermatopontin)
- EDA (ectodysplasin A)
- ETV2 (ETS variant transcription factor 2)
- FBXO9 (F-box protein 9)
- FERMT2 (FERM domain containing kindlin 2)
- FOXRED2 (FAD dependent oxidoreductase domain containing 2)
- HLA-DRA (major histocompatibility complex, class II, DR alpha)
- HNRNPH3 (heterogeneous nuclear ribonucleoprotein H3)
- HTR3A (5-hydroxytryptamine receptor 3A)
- IDH2 (isocitrate dehydrogenase (NADP(+)) 2)
- IL17RC (interleukin 17 receptor C)
- LMF2 (lipase maturation factor 2)
- MSX1 (msh homeobox 1)
- NOX4 (NADPH oxidase 4)
- NR0B1 (nuclear receptor subfamily 0 group B member 1)
- NR0B2 (nuclear receptor subfamily 0 group B member 2)
- NR3C1 (nuclear receptor subfamily 3 group C member 1)
- PKP3 (plakophilin 3)
- PTK2B (protein tyrosine kinase 2 beta)
- RAD50 (RAD50 double strand break repair protein)
- RTN3 (reticulon 3)
- SDHAF3 (succinate dehydrogenase complex assembly factor 3)
- SNCA (synuclein alpha)
- SRCAP (Snf2 related CREBBP activator protein)
- TAF1A (TATA-box binding protein associated factor, RNA polymerase I subunit A)
- TGFB2 (transforming growth factor beta 2)
- TMEM230 (transmembrane protein 230)
- UBE2C (ubiquitin conjugating enzyme E2 C)
- VWA7 (von Willebrand factor A domain containing 7)

Down-regulated or lower (50):
- ACTR5 (actin related protein 5)
- ADGRE3 (adhesion G protein-coupled receptor E3)
- AMD1 (adenosylmethionine decarboxylase 1)
- ANKRD36BP2 (ankyrin repeat domain 36B pseudogene 2)
- ARL1 (ARF like GTPase 1)
- ARMC8 (armadillo repeat containing 8)
- ATG2B (autophagy related 2B)
- ATP5MJ (ATP synthase membrane subunit j)
- ATP6V1D (ATPase H+ transporting V1 subunit D)
- ATP8B4 (ATPase phospholipid transporting 8B4 (putative))
- AURKA (aurora kinase A)
- BABAM2 (BRISC and BRCA1 A complex member 2)
- C19orf53 (chromosome 19 open reading frame 53)
- C2CD2 (C2 calcium dependent domain containing 2)
- CACNG2 (calcium voltage-gated channel auxiliary subunit gamma 2)
- CAPNS1 (calpain small subunit 1)
- CAPRIN1 (cell cycle associated protein 1)
- CASP7 (caspase 7)
- CES3 (carboxylesterase 3)
- CNOT4 (CCR4-NOT transcription complex subunit 4)
- COL4A6 (collagen type IV alpha 6 chain)
- COPZ1 (coat protein complex I subunit zeta 1)
- COX5B (cytochrome c oxidase subunit 5B)
- CRYBB1 (crystallin beta B1)
- CTNND1 (catenin delta 1)
- CYP1A1 (cytochrome P450 family 1 subfamily A member 1)
- DAXX (death domain associated protein)
- DDOST (dolichyl-diphosphooligosaccharide--protein glycosyltransferase non-catalytic subunit)
- DEGS1 (delta 4-desaturase, sphingolipid 1)
- DNPH1 (2'-deoxynucleoside 5'-phosphate N-hydrolase 1)
- DPY19L2P2 (DPY19L2 pseudogene 2)
- DUSP3 (dual specificity phosphatase 3)
- EGFL6 (EGF like domain multiple 6)
- ESRRA (estrogen related receptor alpha)
- FLJ11292
- GNAS (GNAS complex locus)
- GPX7 (glutathione peroxidase 7)
- HADHA (hydroxyacyl-CoA dehydrogenase trifunctional multienzyme complex subunit alpha)
- IKBKE (inhibitor of nuclear factor kappa B kinase subunit epsilon)
- KNOP1 (lysine rich nucleolar protein 1)
- LRRC41 (leucine rich repeat containing 41)
- LYRM1 (LYR motif containing 1)
- NTRK2 (neurotrophic receptor tyrosine kinase 2)
- OXCT1 (3-oxoacid CoA-transferase 1)
- PHGDH (phosphoglycerate dehydrogenase)
- PRKACA (protein kinase cAMP-activated catalytic subunit alpha)
- PSME2 (proteasome activator subunit 2)
- RAI14 (retinoic acid induced 14)
- RPL39L (ribosomal protein L39 like)
- ZC2HC1C (zinc finger C2HC-type containing 1C)
